Set: Information Raw-Rv3722C Raw-Vector Lines GSE157419 1
Species: Mus musculus
Database: Enrichr library RNAseq Automatic GEO Signatures Mouse
Study: GSE157419
Set type: genes differentially expressed between conditions of a GEO RNA-seq study

Up-regulated or higher (250):
2410002F23Rik, Acp5, Acy1, Adap1, Adgrl1, Adss1, Akap1, Amd1, Ankle1, Anln, Arhgap11a, Arhgef39, Asf1b, Aspm, Atad3a, Atic, Atp5mf, Aurka, Aurkb, B4galnt1, Bard1, Bcor, Birc5, Bmf, Bora,
Bub1b, Ca2, Cacnb2, Ccna2, Ccnb1, Ccnb2, Ccnf, Cd300e, Cd33, Cd72, Cdc20, Cdc25a, Cdc25c, Cdca2, Cdca7, Cdca7l, Cdca8, Cdk1, Cenpa, Cenpi, Cep68, Cfp, Chaf1a, Cip2a, Ckap2l,
Cks1b, Cks2, Clec4a2, Clspn, Cry1, Cse1l, Ctsc, Cx3cr1, Dcn, Dctd, Dctpp1, Ddx51, Dglucy, Dhx9, Dkc1, Dmpk, Dmwd, Dna2, Dnmt3a, Dtl, Dync2i2, Dyrk3, E2f8, Ect2, Ehd2,
Eno3, Ercc6l, Espl1, Exo1, Exosc2, Fen1, Fgf11, Fignl1, Fnbp1l, Fos, Foxm1, G3bp1, Gart, Gm15459, Gpr183, Gpr55, Gpx1, Grwd1, H2-Eb1, H2ax, Hirip3, Hmmr, Idh2, Ifrd2, Igsf6,
Il6ra, Inf2, Itga4, Itln1, Jade1, Kif11, Kif14, Kif15, Kif18b, Kif20a, Kif22, Kif2c, Kif4, Kifc1, Klf10, Kpna2rt, Ksr1, Lfng, Lig1, Lmnb1, Lpl, Lsm2, Lsm6, Lst1, Ltb,
Mad2l1, Maf, Map2k3, Mbnl1, Mcm4, Mcm5, Mcm7, Mfng, Mnd1, Mphosph9, mt-Cytb, mt-Nd2, Mthfd1, Mybl2, Naa10, Nat10, Ncapd2, Nde1, Nectin1, Nek2, Neurl3, Nfam1, Nfatc1, Nfkbid, Noa1,
Nrm, Nt5c2, Nucks1, Id3, Ost4, P3h2, Pabpc4, Parpbp, Patz1, Pbk, Pcbp1, Pclaf, Pfas, Phf19, Phldb1, Pif1, Plk1, Pmepa1, Rpa2, Polr1b, Pou2f2, Ppan, Ppfibp2, Ppil1, Ppm1j, Ppp2r5d,
Prc1, Prkar2a, Prkca, Prps2, Prr11, Psrc1, Ptma, Pus7, Rab1b, Racgap1, Rad51ap1, Rarb, Raver1, Rbm12, Rcc2, Recql, Rfc2, Rorc, Rrm1, Rrm2, Rrp1b, Selenoh, Serpinb8, Shisa3, Shmt1,
Siglece, Skil, Skp2, Slc16a10, Slc16a6, Slc29a2, Slc43a2, Slc4a8, Slc6a4, Slc9b2, Smarca4, Spag5, Spata13, Spc24, Srgap3, Srsf2, Srsf3, Srsf6, St3gal5, Suv39h1, Sytl2, Tagln2, Tfdp1, Tk1, Tmem201,
Tnfrsf11a, Tnfrsf13b, Tnnt2, Top2a, Tspoap1, Tsr1, Ttk, Tuba4a, Tubb4b, Tubb5, Twnk, Ube2c, Ubtf, Uhrf1, Umps, Wdhd1, Wdr4, Wdr77, Wee1, Rad51, Zbtb47, Zfp706, Zfp710, Zwilch

Down-regulated or lower (250):
AC168977.1, Acod1, Agap1, AI607873, Ak4, Aldh1l2, Aldoc, Amdhd2, Angptl6, Ankrd33b, Ankrd50, Anpep, Anxa3, Apbb2, Hap1, Apol9a, Aqp9, Arl11, Asph, Atf3, Avil, Basp1, Bcar3, Bcl6b, Bhlhe40,
Bnip3, Bst2, C5ar1, Calcrl, Carhsp1, Casp4, Ccl3, Ccl4, Cd200r1, Ceacam1, Cerk, Cfap251, Chac1, Ciart, Cldn12, Clec4e, Cmpk2, Cndp2, Colec12, Cpeb4, Csf3, Csprs, Cth, Ctsb, Ctsd,
Ctse, Ctsl, Cxcl10, Cxcl2, Cybb, Ddit3, Ddx60, Dhrs3, Dhrs9, Dhx58, Dtx3l, Dusp5, Edil3, Edn1, Egr1, Eif2ak2, Emp1, Eno2, Eps8, Epsti1, Ero1a, Esyt1, Fabp4, Fabp5, Fam13c,
Fam171b, Fcgr2b, Flrt2, Fndc3a, Fzd5, Gbp3, Gbp7, Gbp9, Gch1, Glrx, Gm2619, Gm8113, Gpat3, Gpnmb, Grina, Grn, Gtpbp2, Gvin2, H2-D1, H2-K1, H2-Q4, H2-Q6, H2-T22, H2-T23, H2-T24,
H2-T27, Herc6, Hilpda, Hk3, Hmox1, Hpgds, Ier3, Ifi202b, Ifi203, Ifi204, Ifi209, Ifi211, Ifi27l2a, Ifi35, Ifi44, Ifi44l, Ifih1, Ifit1, Ifit2, Ifit3, Ifit3b, Igf2bp2, Igtp, Il1rn, Il7r,
Irf7, Irf8, Irgm1, Irgm2, Isg15, Isg20, Itgb7, Kitl, Klf6, Lcn2, Lgals3bp, Lgals8, Lgals9, Lilrb4a, Lilrb4b, Maff, Metrnl, Mib2, Mindy2, Mlkl, Mndal, Mov10, Mpeg1, Ms4a6d, Mx1,
Mx2, Nceh1, Ndrg1, Nhsl3, Niban1, Nlrc5, Npc2, Nrp1, Nxf7, Oas1a, Oas1b, Oas1g, Oasl1, Oasl2, Odc1, Osgin2, Osm, Parp10, Parp12, Parp14, Parp9, Pde8b, Pdpn, Pgm2, Phf11d,
Pld1, Pld3, Plek, Plekhn1, Plin2, Plk2, Ppard, Ppp1r15a, Procr, Psmb9, Ptgir, Ptgs2, Pmp22, Rbm47, Rdh11, Rgs1, Rigi, Rsad2, Rusc2, Samd9l, Scd1, Scpep1, Sdc3, Serpinb9, Sesn2,
Aig1, Spp1, Shisa5, Siglec1, Slc2a1, Slc3a2, Slc40a1, Slc41a2, Slc7a11, Slfn2, Slfn4, Slfn5, Xdh, Sp100, Sp140, Sp140l2, Spink5, Sqstm1, Srxn1, Stat1, Stat2, Stc2, Stk40, Stx3, Syne1,
Tap1, Tap2, Tdrd7, Tent5a, Tiparp, Tlr3, Tmem106a, Tmem140, Tnfaip2, Tnfrsf1b, Tor3a, Trafd1, Trib3, Trim12c, Trim21, Trim30a, Trim34a, Tuba1a, Uba7, Ube2l6, Usp18, Vat1, Vegfa, Xaf1, Zbp1
